# BA-10-WH72_0.1uM

Organism: Homo sapiens
Source: Harmonizome dataset NIBR DRUG-seq U2OS MoA Box Gene Expression Profiles
Set type: drug perturbation
Association: gene-drug perturbation associations by differential expression of gene following drug perturbation
Measurement: gene expression by RNA-seq

Dose=0.1uM, 4-tert-Butyl-N-[4-chloro-2-(hydroxy-pyridin-4-yl-methyl)-phenyl]-benzenesulfonamide, Chemokine CCR9 Receptor Ligands targeting CCR9 (Novartis, 58646038)

Increased expression (1):
- MFAP2 (microfibril associated protein 2)

Link: https://pubchem.ncbi.nlm.nih.gov/compound/58646038
